Organism: Homo sapiens
Source: CM4AI KOLF21J CRISPRi Gene Perturbation Atlas, Harmonizome

Up-regulated genes (355):
ABCA13 ABCG4 ACSBG2 ACTG2 ADCY4 ADGRF5 ADGRG4 ALAS2 ALDH3B1 ALPG ALPK2 AMBP ANGPTL7 ANKRD18A ANKRD7 ANKS4B AOC1 APLNR APOL6 ARHGAP32 ARHGAP36 ARHGEF15 ARID5B ARVCF ASIC3
ASMT ATP10B ATP5PO BANK1 BATF2 BCL2L10 BEND6 BGN BHLHE40 BMP2 C17orf113 C1orf174 C1QTNF7 CABP4 CARD6 CASR CATSPERQ CBLN1 CCDC154 CCDC181 CCDC186 CD101 CDC20B CDHR5 CFAP184
CFAP43 CGB3 CGB7 CIMIP2B CIMIP5 CKAP2 CKS1B CLDN14 CLEC20A CNDP1 CNTNAP4 COL9A2 CRX CTAGE4 CTXND1 CXCR4 CYP4B1 DACH2 DAO DAPK3 DCAF4L1 DEFB134 DHCR7 DHFR2 DMP1
DNAAF8 DNAH8 DORIP1 DRC8 DRD4 DTYMK DUSP26 DUSP28 DUSP29 DYNAP EBI3 EHBP1L1 EIF2S3B EIF3L ELMOD2 ENTPD2 FAM114A1 FAM184B FAM9B FBXO40 FBXO47 FGF17 FNDC9 FOXA2 FOXL2
FUT3 FXYD3 GABPB2 GABRA2 GALNT9 GALR3 GAN GATA1 GBA2 GC GDPD3 GHDC GJB3 GLS2 GOLGA8H GP1BA GPR55 GPRC6A GRAPL GRIA2 GRIN2C GRM2 GYS2 HBG2 HERPUD2
HESX1 HK3 HNF4A HNRNPA1L2 HORMAD1 HOXB1 ICAM4 IFI16 IFIT1B IFNE IFT81 IGF1R IGFL3 IGFL4 IL10RA IL17C IL17RA IL22RA1 JAM3 JOSD2 KCND3 KCNE4 KDM5A KHDC1L KHDC3L
KLHL1 KLHL34 KLK5 KLK6 KLRG1 KY LCN12 LCP2 LDHC LGALS4 LIG3 LILRA5 LIME1 LMNA LOC114841035 LOC124902436 LPA LRRC63 LRTM2 LTC4S LY6S MAG MAP3K19 MED10 MEIOB
MEIS2 MFSD6L MLC1 MLLT1 MPHOSPH6 MPIG6B MPV17 MPZL3 MSANTD2 MSH4 MUC1 MXRA8 MYL5 NAPRT NBPF8 NECTIN4 NEK5 NEU4 NFATC3 NGEF NHERF4 NLRC3 NMBR NOXO1 NPIPA5
NPIPA6 NPIPA9 NPIPB15 NPIPB7 NRCAM NRDC NRROS NSDHL NT5DC4 NTRK1 NXPE1 OAZ3 OCEL1 OR10G3 OR14A2 OR2A1 OR2A12 OR2AG2 OR2D3 OR52A5 PAGE2B PARL PAX4 PCDHB10 PCDHB15
PCDHB4 PCDHGA1 PCDHGA3 PCDHGB2 PDCD11 PDE4B PDPK1 PHOX2A PIK3R2 PKD2L1 PKHD1L1 PLCZ1 PNMA8B PNPLA7 POLR1G POTEI PPARG PRAM1 PRDM13 PRH2 PRODH2 PRR29 PRSS21 PRSS54 PSMB4
PTGDR PXDC1 PYCARD PYGB QTGAL RAB21 RAD17 RCCD1 RDH8 RELB REST RGS3 RHCE RNF183 RNF222 ROPN1L RUSC1 RWDD1 SAMD14 SAXO5 SCAF4 SCT SEPTIN12 SERPINE3 SGF29
SHE SHOX2 SIM1 SIRPB2 SIRT5 SKAP1 SLC22A25 SLC25A41 SLC31A2 SLC37A2 SLC38A3 SLC5A7 SLC6A1 SLC8A3 SLC9A2 SLCO1C1 SNRPA SOAT2 SPAG8 SPATA31H1 SPDEF SPHKAP SPINT2 SPTLC3 SRP14
SRRM3 ST3GAL3 STAC3 STMND1 SYCP3 TACSTD2 TAF11 TAP1 TCEAL2 TCN2 TF TFAM TGFB1 TGM6 TLK1 TMEM107 TMEM116 TMEM121 TMEM191B TMEM63A TMEM91 TMIE TMOD4 TNFRSF18 TNNI1
TNS4 TOMM40L TRIM11 TRPC6 TRPM5 TRPV6 TSPO2 TTC19 TTC22 TTC36 TUBA3D UFSP2 UPB1 UQCRHL USP16 UTS2R VEZF1 VPS54 WDR55 WIF1 XPNPEP2 ZAP70 ZIC3 ZNF354A ZNF493
ZNF622 ZNF70 ZNF723 ZNF800 ZSWIM4

Silenced gene: TSEN34
